Organism: Homo sapiens
Source: DSigDB
Evidence: expression signature from Connectivity Map microarrays

Down in HL60 cells (6):
ABCA1, CCR2, NCF1, NCF1B, NCF1C, TBC1D30

Up in HL60 cells (7):
EGR3, MT1G, KLF2, NR4A2, SPP1, ENPP2, NR4A3

Up in MCF7 cells (2):
- IFIT1 (interferon induced protein with tetratricopeptide repeats 1)
- SLC7A11 (solute carrier family 7 member 11)

Down in PC3 cells (1):
LINC00273

Compound: famprofazone
